# GSE171572_1_v_2_tp53_human

Organism: Homo sapiens
Source: Harmonizome dataset RummaGEO Gene Perturbation Signatures
Set type: gene perturbation
Association: gene-gene perturbation associations by differential expression of genes across RNA-seq samples from NCBI GEO
Measurement: gene expression by RNA-seq

mcf10a wt mmc 0.5 mm methyl methanesulfonate 3 hours cell line catalog # atcc crl 10317 (mammary gland breast epithelium) vs mcf10a p53 ko mmc tp53 ( / ) 0.5 mm methyl methanesulfonate 3 hours cell line catalog # sigma aldrich (catalog clls1045) cells (RummaGEO, )

Decreased expression (1067):
AADAT, AARS2, AASS, ABCA3, ABCA7, ABCB10, ABCD3, ABCG4, ABHD18, ABI2, ABLIM3, ACADSB, ACAP2, ACER2, ACSS2, ACTA2, ACTR1B, ACTR3C, ADAM12, ADAMTS3, ADAMTS7, ADAMTSL4-AS2, ADAR, ADARB2, ADCY6,
ADGRG6, ADI1, ADIPOR1, AEN, AFTPH, AGAP6, AGPAT1, AHCYL1, AIFM2, AKAP11, AKAP12, AKTIP, ALDH16A1, ALDH1L1, ALDH3B1, ALG13, ALG9, ALS2CL, AMPD1, ANAPC4, ANKFY1, ANKK1, ANKMY2, ANKRA2, ANKRD18A,
ANKRD2, ANKRD23, ANKRD36, ANKRD36C, ANKRD45, ANO10, ANXA6, AP1G2, AP1M2, AP1S1, AP3B2, AP4B1, APAF1, APEH, APEX2, APLP2, APOBEC3C, APOL2, APOL6, APPBP2, ARAP1, ARFGAP1, ARFGEF3, ARFRP1, ARHGAP22,
ARHGEF11, ARHGEF17, ARHGEF25, ARHGEF26, ARHGEF3, ARHGEF7, ARL16, ARL9, ARRDC1, ARV1, ARVCF, ASB8, ASNS, ASPNAT, ATF3, ATG16L2, ATL1, ATP6V0E2, ATP6V1A, ATXN2L, AURKAIP1, B3GALNT1, BACE1, BARHL1, BAX,
BBC3, BBS4, BBS7, BCKDHB, BDH1, BEND7, BEX2, BIRC6, BIVM, BLOC1S2, BLTP1, BLTP3A, BNIP3, BRICD5, BST2, BTBD19, BTG2, BTN3A1, BTN3A2, BTN3A3, C1RL, C21orf58, C21orf91, C5, C5orf15,
CABYR, CADPS2, CALR, CAMTA2, CANX, CARD6, CASP10, CASP4, CASP9, CATSPER2, CC2D1B, CCBE1, CCDC122, CCDC134, CCDC136, CCDC14, CCDC144A, CCDC149, CCDC32, CCDC73, CCDC90B, CCHCR1, CCL28, CCN2, CCND2,
CCNG1, CCNJL, CD320, CD40, CDC50A, CDC5L, CDIP1, CDO1, CDPF1, CDYL2, CELSR3, CENATAC, CENPM, CEP164, CEP250, CEP290, CEP57L1, CEP85L, CERK, CERS6, CFH, CGREF1, CHDH, CHFR, CHORDC1,
CHTF18, CIC, CLCC1, CLCN3, CLHC1, CLIC2, CLSTN3, CLTCL1, CLYBL, CMBL, CNKSR1, CNN3, COBL, COBLL1, COCH, COPS7A, COQ9, CORO1B, CORO2B, CORO7-PAM16, CPLANE1, CPM, CPPED1, CPT1A, CREB3L4,
CREBBP, CREBL2, CROT, CRY1, CSP2, CTC1, CTIF, CTNS, CTSF, CTSH, CUL9, CXCL16, CYB561, CYB5B, CYBC1, CYBRD1, CYFIP2, CYP2U1, CYP4F11, CYP4V2, DAW1, DBF4B, DCP1B, DCXR, DDAH1,
DDB2, DDHD1, DDX56, DECR2, DELE1, DENND2D, DHFR, DIP2A, DIPK1B, DMAP1, DNAI3, DNAJB11, DNAJB13, DNAJC10, DNAJC13, DNAJC3, DOCK8, DPY19L3, DRAM1, DSN1, DTWD1, DTX3, DUOX1, DYNLT3, DYNLT4,
ECHDC2, ECHDC3, EDA2R, EDEM3, EFEMP1, EHHADH, EID1, EIF2AK2, EIF2AK3, EIF2D, EIF4E3, EIF5A2, ELAPOR1, ELMOD3, ELOVL1, ELOVL2, ELOVL4, ELP6, EMB, EML2, ENOSF1, ENPP4, ENPP5, ENTPD1, EOLA1,
EPB41L2, EPB41L4A, EPGN, EPHX1, EPM2AIP1, EPS8L2, ERAP2, ERCC5, ERG28, ERICH2, ERICH5, ERMAP, ERO1B, ERVW-1, ESYT3, ETFDH, EVC, EVI5L, EXOG, EXOSC8, F2RL2, FADS2, FAM111A, FAM171B, FAM174B,
FAM193B, FAM217B, FAM234B, FAM241B, FAM24B, FANCA, FANCG, FANCL, FASN, FAT4, FBLN1, FBN2, FBXL5, FBXO22, FBXO4, FBXO9, FDPS, FDXR, FGF13, FIG4, FKBP7, FKTN, FLNA, FLYWCH1, FMO5,
FNDC9, FOSB, FOXP3, FOXRED2, FPGT, FRA10AC1, FUCA1, FUCA2, GAK, GALNT10, GALT, GASK1B, GATM, GBE1, GBP1, GCAT, GCLM, GDF15, GFPT1, GGT7, GHR, GK5, GLB1L2, GLDC, GLMP,
GLRB, GLS2, GMCL1, GMPPB, GNAI2, GNAS, GNB5, GNE, GNPTAB, GOLGA1, GOLGA8A, GOLGA8H, GOLM1, GOLT1A, GPC1, GPR137, GPR176, GPR27, GRAMD2A, GREB1L, GRIPAP1, GSR, GSTZ1, GTF3A, GULP1,
GUSB, H4C15, HADH, HAUS4, HAUS5, HDGFL3, HDHD2, HEATR5A, HEATR5B, HECTD2, HERC1, HERC5, HERC6, HFE, HIF1AN, HLA-A, HLA-B, HLA-C, HLTF, HMGN2, HMGN3, HMGN5, HNF4G, HNRNPH1, HOGA1,
HOXA11, HPRT1, HS6ST2, HSD17B4, HSD17B7, HSDL2, HSPA4L, HTATIP2, HYI, HYOU1, ICAM5, IDE, IFI35, IFI44, IFI44L, IFI6, IFIT5, IGFBP6, IKBKG, IL22RA1, ILDR2, IMPACT, INKA2, INO80E, INPP1,
INPP5D, INSIG2, IQCB1, IREB2, ISCU, ITGB2, ITM2C, ITPK1, JAK2, JDP2, JMJD7, KANSL1, KBTBD4, KCNAB2, KCNH2, KCNQ3, KCNS3, KHDC1, KIAA0825, KIF20B, KIF3B, KIF7, KITLG, KLHDC7A, KLHL12,
KLHL27, KYAT3, L3MBTL1, LACC1, LAMA1, LANCL3, LASP1, LCAT, LCE1B, LCE1E, LEF1, LHX4, LIMCH1, LIMD1, LMBR1, LNX1, LOXL1, LPIN3, LPL, LRCH2, LRIG1, LRP8, LRPAP1, LRRC1, LRRC61,
LRRC8B, LY6G5B, LYNX1, LYRM1, MACROH2A2, MADD, MAGED1, MAGED4, MAMDC4, MAN2A1, MANSC1, MAP3K7, MAP9, MAPK13, MAPRE2, MARCHF1, MARF1, MBD6, MBNL3, MC1R, MCM9, MCOLN2, MCUB, MDM2, MDM4,
MED16, MEGF6, MELTF, MEST, METTL17, MFAP3L, MICAL1, MIGA2, MINDY1, MINPP1, MKLN1, MLH1, MMAB, MMP1, MMP24OS, MOCOS, MOCS1, MOCS2, MOSPD1, MPC1, MPDU1, MPHOSPH8, MPZ, MRNIP, MRPL41,
MRPS21, MSANTD2, MSRB3, MTA2, MTCL1, MTG1, MTMR1, MUC19, MUSK, MVB12A, MVD, MYG1, MYL5, MZF1, N4BP2L2, NAA11, NADSYN1, NAGA, NAMPT, NAP1L5, NAT14, NAT8, NBEA, NBPF1, NBPF10,
NBPF12, NCKAP5L, NCKIPSD, NCR3LG1, NCSTN, NDRG3, NDST2, NECTIN3, NEK8, NFIX, NHERF1, NHLH2, NINJ1, NINL, NKX2-5, NLRP1, NMI, NMNAT1, NMNAT3, NOTCH1, NPC2, NPEPPS, NPIPB15, NPIPB2, NPIPB7,
NPL, NPY1R, NQO1, NRDC, NRIP3, NRSN2, NT5DC1, NT5M, NTPCR, NUCB2, NUDT16, NUDT9, NUP210, NXPE3, OARD1, OAS3, OGDH, OGFRL1, OSGIN1, OSTM1, OXTR, P3H1, P3H2, P4HB, P4HTM,
PABIR2, PABPC1L, PABPC4L, PACC1, PAF1, PALS1, PAPSS1, PAPSS2, PAQR7, PAQR8, PARP11, PARVA, PBX1, PCDH10, PCDH11Y, PCDHB16, PCED1A, PCK2, PCP4L1, PDCD6, PDE4D, PDE4DIP, PDE6D, PDIA4, PDK3,
PEG10, PER3, PFAS, PFN2, PGCKA1, PGF, PGM2, PHACTR3, PHC1, PHF6, PHLDA3, PHPT1, PHTF1, PHYKPL, PI15, PI4KA, PI4KB, PIAS2, PIDD1, PIGM, PIGP, PIGQ, PISD, PJA2, PKIA,
PKN1, PLAAT3, PLAGL1, PLCD3, PLCH2, PLCXD1, PLCXD2, PLEKHH1, PLEKHJ1, PLIN4, PLK2, PLK3, PLOD2, PLS1, PLXDC2, PLXND1, PMP22, PNMA8A, PNPO, PODXL, PODXL2, POGK, POLH, POLK, POPDC1,
POU3F1, PPARA, PPARD, PPM1D, PPM1K, PPM1L, PPP1R12C, PPP2R1B, PPP6R2, PPT1, PRDM5, PRDM6, PRDX5, PREB, PREPL, PRKAG1, PRKCA, PRKD1, PRKD2, PROM1, PROS1, PRR14, PRSS21, PRUNE2, PSD4,
PSG7, PSMB10, PSMB8, PSTK, PTAFR, PTCHD4, PTPN18, PUS7L, PWWP3A, PWWP3B, PXT1, PYCR2, PYGL, PYGO1, QSOX1, RAB39B, RAB3IP, RAB4B, RAB5B, RAB9B, RABEP2, RABL3, RAD51C, RAD52, RAD9A,
RADX, RAMP1, RANBP17, RASSF3, RBBP9, RBM43, RERG, RETREG1, RETSAT, REV3L, RFNG, RGS12, RGS16, RHBDF1, RHBG, RHOT1, RHOXF2, RIBC2, RINL, RIOX1, RMND5B, RMP64, RNASE1, RNASEH2C, RNF103-CHMP3,
RNF213, RNF41, RNPEP, RPA3, RPAP2, RPE65, RPL22L1, RPP25, RPRD2, RPS19, RPS27L, RPS6KL1, RRM2B, RTEL1, RTL8B, RTN1, RTN3, RYR3, SALL2, SAMD10, SAMD7, SAMHD1, SASH1, SCAF1, SCAMP2,
SCCPDH, SCGB1D1, SCGB3A2, SCMH1, SCYL3, SEC14L2, SEC14L3, SEC22A, SEC22B, SEC23B, SEC24C, SEC61A1, SEL1L3, SELENOP, SEMA4F, SENP8, SESN1, SESN2, SFI1, SFT2D2, SFXN2, SFXN5, SH3BGRL2, SH3BP2, SH3D19,
SH3YL1, SHC1, SHKBP1, SIGMAR1, SIKE1, SIPA1L3, SLAMF7, SLC12A4, SLC16A4, SLC16A6, SLC16A7, SLC18B1, SLC22A4, SLC22A5, SLC25A21, SLC25A27, SLC25A3, SLC25A35, SLC27A2, SLC29A2, SLC35E2B, SLC35G2, SLC35H1, SLC37A1, SLC38A9,
SLC39A8, SLC41A1, SLC50A1, SLC68A1, SLC6A17, SLC7A11, SLC8A1, SLC9A7, SLC9A8, SLFN13, SLX4, SMAP1, SMG7, SMYD2, SNCA, SNX5, SNX6, SORBS2, SORT1, SOS1, SP140L, SPARC, SPART, SPATA18, SPEF2,
SPESP1, SPOP, SPSB2, SRCAP, SRCIN1, SRGAP2, SRPK3, SRRT, SRSF12, SSR2, SSR3, SSX2IP, ST6GAL1, ST6GAL2, STAMBPL1, STAT1, STAT2, STAT5A, STK11IP, STK36, STK38, STRADA, STRADB, STRIP2, STX12,
STX17, STX5, STXBP1, SUCO, SUSD1, SUSD3, SUSD5, SVEP1, SYDE1, SYNE1, SYNJ2, SYNM, SYNRG, SYTL4, TAPBPL, TARM1, TARS3, TASOR, TAX1BP3, TBC1D24, TBC1D2B, TBC1D30, TBC1D8B, TCEA2, TDRD5,
TDRKH, TEC, TELO2, TEX19, TEX261, TEX9, TFCP2, TGFB1I1, THBD, THEM4, TIGAR, TIMELESS, TIMP3, TJAP1, TJP2, TLCD4-RWDD3, TLR3, TM7SF2, TM7SF3, TM9SF1, TMCO4, TMED4, TMEM106C, TMEM107, TMEM139,
TMEM144, TMEM178A, TMEM183A, TMEM184C, TMEM185B, TMEM190, TMEM263, TMEM40, TMEM41B, TMEM50B, TMEM53, TMEM63A, TMEM80, TMEM98, TMF1, TMX4, TNFRSF10C, TNFRSF14, TOMM40L, TOP3B, TOR1A, TOR2A, TOR3A, TP53, TP53I3,
TP53INP1, TPCN2, TRANK1, TREX1, TRIAP1, TRIM2, TRIM22, TRIM38, TRIM44, TRIM5, TRIM56, TRIM68, TRMT13, TRMT1L, TSPAN1, TSPYL2, TSTD1, TTC12, TTC14, TTC3, TTR, TUBE1, TUBGCP4, TUBGCP6, TXN2,
TXNDC11, TXNRD2, TYMS, UBAP1L, UBE2D4, UBTD1, UBXN4, UCP1, UCP3, UFC1, UGDH, UGT1A3, UHMK1, UMAD1, UNC13B, UNKL, UPF3A, USO1, USP4, VAMP1, VARS2, VASH1, VCAN, VLDLR, VPS13A,
VPS13C, VPS16, VSIG1, VWA5A, WDFY1, WDR13, WDR19, WDR6, WLS, WNT7A, WWC3, XPC, XYLB, ZBTB20, ZBTB38, ZC3H7B, ZDHHC21, ZDHHC23, ZFAND4, ZFP90, ZFYVE16, ZGPAT, ZHX3, ZMAT3, ZNF141,
ZNF155, ZNF195, ZNF219, ZNF22, ZNF229, ZNF239, ZNF260, ZNF275, ZNF286A, ZNF287, ZNF300, ZNF302, ZNF331, ZNF337, ZNF346, ZNF391, ZNF432, ZNF446, ZNF462, ZNF483, ZNF485, ZNF488, ZNF493, ZNF502, ZNF514,
ZNF518B, ZNF525, ZNF544, ZNF599, ZNF630, ZNF664, ZNF672, ZNF692, ZNF75D, ZNF780B, ZNF783, ZNF79, ZNF83, ZNF862, ZPBP2, ZSCAN23, ZXDC

Study: GSE171572
Link: https://rummageo.com/term-search?q=GSE171572
